Organism: Homo sapiens
Source: Harmonizome dataset CMAP Signatures of Differentially Expressed Genes for Small Molecules
Set type: small molecule perturbation
Association: gene-small molecule associations by differential expression of gene following small molecule perturbation
Measurement: gene expression by microarray

Increased expression (99):
- ANKFY1 (ankyrin repeat and FYVE domain containing 1)
- APOC1 (apolipoprotein C1)
- ARHGAP1 (Rho GTPase activating protein 1)
- ATP7B (ATPase copper transporting beta)
- ATXN10 (ataxin 10)
- BICD1 (BICD cargo adaptor 1)
- BMP4 (bone morphogenetic protein 4)
- BST2 (bone marrow stromal cell antigen 2)
- BTD (biotinidase)
- CAPZB (capping actin protein of muscle Z-line subunit beta)
- CDKN2C (cyclin dependent kinase inhibitor 2C)
- CHKB (choline kinase beta)
- CYP2J2 (cytochrome P450 family 2 subfamily J member 2)
- DAPK3 (death associated protein kinase 3)
- DCAF13 (DDB1 and CUL4 associated factor 13)
- DHX34 (DExH-box helicase 34)
- DST (dystonin)
- EHD1 (EH domain containing 1)
- EIF3A (eukaryotic translation initiation factor 3 subunit A)
- ENTPD1 (ectonucleoside triphosphate diphosphohydrolase 1)
- ERN2 (endoplasmic reticulum to nucleus signaling 2)
- FAM204A (family with sequence similarity 204 member A)
- GATA4 (GATA binding protein 4)
- GLUD2 (glutamate dehydrogenase 2)
- HSPA1L (heat shock protein family A (Hsp70) member 1 like)
- ICAM1 (intercellular adhesion molecule 1)
- IFI27 (interferon alpha inducible protein 27)
- IFI6 (interferon alpha inducible protein 6)
- IFIT1 (interferon induced protein with tetratricopeptide repeats 1)
- IFITM1 (interferon induced transmembrane protein 1)
- IRF9 (interferon regulatory factor 9)
- ISG15 (ISG15 ubiquitin like modifier)
- KCNG1 (potassium voltage-gated channel modifier subfamily G member 1)
- LAMA3 (laminin subunit alpha 3)
- LAMB2 (laminin subunit beta 2)
- LOC399491
- MAP1B (microtubule associated protein 1B)
- MED1 (mediator complex subunit 1)
- MINDY3 (MINDY lysine 48 deubiquitinase 3)
- MPPE1 (metallophosphoesterase 1)
- MTM1 (myotubularin 1)
- NF2 (NF2, moesin-ezrin-radixin like (MERLIN) tumor suppressor)
- NFYA (nuclear transcription factor Y subunit alpha)
- NMT1 (N-myristoyltransferase 1)
- NRF1 (nuclear respiratory factor 1)
- OAS1 (2'-5'-oligoadenylate synthetase 1)
- OSMR (oncostatin M receptor)
- OVOL2 (ovo like zinc finger 2)
- PLAAT2 (phospholipase A and acyltransferase 2)
- PMS2P2 (PMS1 homolog 2, mismatch repair system component pseudogene 2)
- POFUT1 (protein O-fucosyltransferase 1)
- PPP2R2B (protein phosphatase 2 regulatory subunit Bbeta)
- PRKAR1B (protein kinase cAMP-dependent type I regulatory subunit beta)
- PRKD2 (protein kinase D2)
- PRUNE1 (prune exopolyphosphatase 1)
- PSTPIP2 (proline-serine-threonine phosphatase interacting protein 2)
- QKI (QKI, KH domain containing RNA binding)
- QTRT1 (queuine tRNA-ribosyltransferase catalytic subunit 1)
- RAB6A (RAB6A, member RAS oncogene family)
- RANBP3 (RAN binding protein 3)
- RPL35A (ribosomal protein L35a)
- S100A8 (S100 calcium binding protein A8)
- SAP30 (Sin3A associated protein 30)
- SCARB1 (scavenger receptor class B member 1)
- SERPINA1 (serpin family A member 1)
- SFXN3 (sideroflexin 3)
- SIGLEC15 (sialic acid binding Ig like lectin 15)
- SLC35C1 (solute carrier family 35 member C1)
- SLC9A1 (solute carrier family 9 member A1)
- SMC1A (structural maintenance of chromosomes 1A)
- SOCS2 (suppressor of cytokine signaling 2)
- SP1 (Sp1 transcription factor)
- SPTLC2 (serine palmitoyltransferase long chain base subunit 2)
- SRCAP (Snf2 related CREBBP activator protein)
- STBD1 (starch binding domain 1)
- SYNM (synemin)
- TMUB2 (transmembrane and ubiquitin like domain containing 2)
- TPST2 (tyrosylprotein sulfotransferase 2)
- TRAF2 (TNF receptor associated factor 2)
- TRAFD1 (TRAF-type zinc finger domain containing 1)
- TRAK1 (trafficking kinesin protein 1)
- TRIM25 (tripartite motif containing 25)
- TTC9 (tetratricopeptide repeat domain 9)
- UBOX5 (U-box domain containing 5)
- USB1 (U6 snRNA biogenesis phosphodiesterase 1)
- UTY (ubiquitously transcribed tetratricopeptide repeat containing, Y-linked)
- VN1R1 (vomeronasal 1 receptor 1)
- WDFY3 (WD repeat and FYVE domain containing 3)
- ZBTB17 (zinc finger and BTB domain containing 17)
- ZBTB48 (zinc finger and BTB domain containing 48)
- ZCCHC24 (zinc finger CCHC-type containing 24)
- ZFP36L2 (ZFP36 like 2 zinc finger CCCH-type)
- ZMYM6 (zinc finger MYM-type containing 6)
- ZNF16 (zinc finger protein 16)
- ZNF276 (zinc finger protein 276)
- ZNF350 (zinc finger protein 350)
- ZNF586 (zinc finger protein 586)
- ZNF609 (zinc finger protein 609)
- ZSCAN12 (zinc finger and SCAN domain containing 12)

Decreased expression (100):
- ENTPD7 (ectonucleoside triphosphate diphosphohydrolase 7)
- MPI (mannose phosphate isomerase)
- SLC41A3 (solute carrier family 41 member 3)
- AHDC1 (AT-hook DNA binding motif containing 1)
- PAQR6 (progestin and adipoQ receptor family member 6)
- ATAD5 (ATPase family AAA domain containing 5)
- FBXL15 (F-box and leucine rich repeat protein 15)
- NRSN2 (neurensin 2)
- ORAI3 (ORAI calcium release-activated calcium modulator 3)
- RAB11FIP5 (RAB11 family interacting protein 5)
- ERI3 (ERI1 exoribonuclease family member 3)
- CEP170B (centrosomal protein 170B)
- CNGB3 (cyclic nucleotide gated channel subunit beta 3)
- ZNF254 (zinc finger protein 254)
- PELP1 (proline, glutamate and leucine rich protein 1)
- CRYZ (crystallin zeta)
- KDM5C (lysine demethylase 5C)
- HLA-DRB1 (major histocompatibility complex, class II, DR beta 1)
- CCP110 (centriolar coiled-coil protein 110)
- SCUBE2 (signal peptide, CUB domain and EGF like domain containing 2)
- COL4A5 (collagen type IV alpha 5 chain)
- CRISPLD2 (cysteine rich secretory protein LCCL domain containing 2)
- ATG2A (autophagy related 2A)
- HYI (hydroxypyruvate isomerase (putative))
- KCNMB4 (potassium calcium-activated channel subfamily M regulatory beta subunit 4)
- MRPL44 (mitochondrial ribosomal protein L44)
- ZNF639 (zinc finger protein 639)
- ZNF74 (zinc finger protein 74)
- TRPC4AP (transient receptor potential cation channel subfamily C member 4 associated protein)
- TNK1 (tyrosine kinase non receptor 1)
- PTDSS2 (phosphatidylserine synthase 2)
- PLA2G3 (phospholipase A2 group III)
- ZFP69B (ZFP69 zinc finger protein B)
- FAAP100 (FA core complex associated protein 100)
- TIMM50 (translocase of inner mitochondrial membrane 50)
- ZNF574 (zinc finger protein 574)
- NOCT (nocturnin)
- ZNF250 (zinc finger protein 250)
- LOC202181
- ARL15 (ARF like GTPase 15)
- TOM1 (target of myb1 membrane trafficking protein)
- IPO13 (importin 13)
- STAG3L4 (STAG3 cohesin complex component like 4 (pseudogene))
- RSPH14 (radial spoke head 14 homolog)
- VGF (VGF nerve growth factor inducible)
- ZNF672 (zinc finger protein 672)
- PLEKHM2 (pleckstrin homology and RUN domain containing M2)
- WDR4 (WDR4 tRNA N7-guanosine methyltransferase non-catalytic subunit)
- WDR7 (WD repeat domain 7)
- SLC2A6 (solute carrier family 2 member 6)
- LSM14B (LSM family member 14B)
- THBS3 (thrombospondin 3)
- MAPKBP1 (mitogen-activated protein kinase binding protein 1)
- BTF3P11 (basic transcription factor 3 pseudogene 11)
- ZNF212 (zinc finger protein 212)
- H2AC18 (H2A clustered histone 18)
- TIMP2 (TIMP metallopeptidase inhibitor 2)
- RAB3IL1 (RAB3A interacting protein like 1)
- MAPK12 (mitogen-activated protein kinase 12)
- CBY1 (chibby 1, beta catenin antagonist)
- LRCH3 (leucine rich repeats and calponin homology domain containing 3)
- CCDC186 (coiled-coil domain containing 186)
- KMT5A (lysine methyltransferase 5A)
- MAN2C1 (mannosidase alpha class 2C member 1)
- ITPRID2 (ITPR interacting domain containing 2)
- BIK (BCL2 interacting killer)
- MYO1E (myosin IE)
- CCZ1B (CCZ1B vacuolar protein trafficking and biogenesis associated)
- NDE1 (nudE neurodevelopment protein 1)
- STAG3 (STAG3 cohesin complex component)
- PARD6A (par-6 family cell polarity regulator alpha)
- OCEL1 (occludin/ELL domain containing 1)
- SYCP2 (synaptonemal complex protein 2)
- RAD54L2 (RAD54 like 2)
- ZNF280D (zinc finger protein 280D)
- RPAP1 (RNA polymerase II associated protein 1)
- EPB41L5 (erythrocyte membrane protein band 4.1 like 5)
- ANXA2P3 (annexin A2 pseudogene 3)
- PRSS22 (serine protease 22)
- EHHADH (enoyl-CoA hydratase and 3-hydroxyacyl CoA dehydrogenase)
- ZNF365 (zinc finger protein 365)
- ZBTB6 (zinc finger and BTB domain containing 6)
- CNKSR1 (connector enhancer of kinase suppressor of Ras 1)
- CORT (cortistatin)
- VAV1 (vav guanine nucleotide exchange factor 1)
- STEAP3 (STEAP3 metalloreductase)
- VPS39 (VPS39 subunit of HOPS complex)
- PCDHA9 (protocadherin alpha 9)
- PCBP4 (poly(rC) binding protein 4)
- CD82 (CD82 molecule)
- H1-3 (H1.3 linker histone, cluster member)
- OPA3 (outer mitochondrial membrane lipid metabolism regulator OPA3)
- SLC2A8 (solute carrier family 2 member 8)
- ZNF573 (zinc finger protein 573)
- TMEM127 (transmembrane protein 127)
- SLC29A2 (solute carrier family 29 member 2)
- ZNF675 (zinc finger protein 675)
- ACYP2 (acylphosphatase 2)
- RIPK4 (receptor interacting serine/threonine kinase 4)
- CIC (capicua transcriptional repressor)

Gene list: ergocalciferol-5346
